GSE202434,GSE202438 2 V 5 TALAZOPARIB HUMAN
Homo sapiens, Enrichr library RummaGEO DrugPerturbations 2025

Study: GSE202434, GSE202438
Set type: genes differentially expressed after treatment with a drug or compound
Resource: https://rummageo.com/

Up-regulated or higher (1349):
AARSD1, ABCA2, ABCB6, ABHD14A, ABHD14B, ABI2, ABLIM1, ACADSB, ACD, ACO2, ACOT13, ACTL6A, ACTR3B, ACVR2B, ADAM11, ADAMTS12, ADCY7, ADCY8, ADD1, ADGRA3, ADGRB1, ADGRL1, ADSL, AFAP1, AFG3L2,
AFMID, AGO1, AGPAT5, AHCY, AHSA1, AJM1, AK1, AK4, AKAP1, AKT2, AKT3, ALAD, ALDH18A1, ALDH1B1, ALDH5A1, ALDOC, ALKBH4, AMER1, AMN1, ANAPC1, ANAPC16, ANGEL1, ANK3, ANKH, ANKRD11,
ANKRD13B, ANKRD27, ANKRD44, ANKS1A, ANKZF1, ANO3, ANOS1, ANP32B, ANXA11, AP3D1, AP3M1, APBB1, APEH, APEX1, APIP, APOBEC3C, APP, ARF6, ARHGAP17, ARHGAP18, ARHGAP19, ARHGAP35, ARHGDIA, ARHGDIG, ARHGEF10,
ARIH2, ARL10, ARLN, ARPIN-AP3S2, ARRB1, ARRB2, AS3MT, ASIC1, ASMTL, ASPH, ASTN2, ATE1, ATF6B, ATN1, ATP1A3, ATRNL1, ATXN1L, AXIN1, B4GALNT3, B4GALNT4, B4GALT3, BACE2, BBS2, BCAM, BCAT2,
BCCIP, BCKDHB, BCL2L13, BCL9, BCL9L, BLMH, BMP7, BNIP3, BNIP3L, BRD3, BRD3OS, BRD7, BRSK2, BTBD2, BTN3A1, BTN3A2, BTN3A3, BTRC, BUD13, C1orf174, C1QTNF6, C2CD5, C2orf68, C4A, C6orf120,
CA12, CA9, CABIN1, CACUL1, CALHM2, CAMK1D, CAMKK1, CAMKV, CAMSAP1, CAPRIN1, CARD19, CARM1, CARMIL2, CASK, CASKIN1, CBX6, CBY1, CC2D1A, CCDC117, CCDC6, CCDC71, CCDC88C, CCNK, CCSER2, CCZ1B,
CD302, CD44, CDC42BPB, CDC45, CDCA7, CDCA7L, CDH15, CDK1, CDK10, CDK18, CDPF1, CDV3, CENPT, CERCAM, CERK, CERS1, CERS4, CES2, CETN3, CFAP263, CFI, CFL2, CGREF1, CHAF1A, CHAF1B,
CHCHD6, CHD1L, CHD3, CHEK1, CHEK2, CHRM3, CHST15, CIC, CILK1, CIPC, CIRBP, CIZ1, CLASP1, CLASRP, CLCN2, CLCN6, CLDN11, CLDN2, CLEC14A, CLNS1A, CLSTN1, CMBL, CMIP, CMTM4, CNKSR3,
CNNM1, CNNM2, CNNM3, CNOT1, CNOT11, CNOT3, CNPY3, CNTN1, CNTRL, COASY, COCH, COG8, COL13A1, COL18A1, COL27A1, COMMD9, COQ3, COQ8A, COQ9, CORIN, CORO7-PAM16, COX15, CPNE1, CPSF1, CPSF2,
CRACD, CRACR2A, CRBN, CRISP3, CRKL, CRTAC1, CSNK1E, CSNK1G2, CSNK2A2, CTBP2, CTC1, CTCF, CTDSP1, CTDSPL, CTPS2, CTRL, CTXN1, CUEDC2, CUL3, CUTC, CXADR, CYB561, CYP2U1, DARS1, DARS2,
DAZAP1, DBN1, DBNDD1, DBX2, DCAF11, DCAF12, DCAF4, DCAF5, DCAF7, DCBLD2, DCP1A, DDB1, DDHD2, DDIT4, DDN, DDR1, DDTL, DDX17, DDX39B, DDX50, DENND4B, DEPTOR, DERL3, DFFB, DGLUCY,
DHCR7, DHFR, DHFR2, DHODH, DHRS3, DHTKD1, DHX32, DHX38, DIAPH2, DIPK2A, DIRAS3, DIS3L, DLAT, DLG1, DMAC2L, DMBT1, DNA2, DNAAF2, DNAAF5, DNAJA3, DNAJC11, DNAJC19, DNAJC5, DNAJC9, DNAL1,
DNM1, DNMBP, DNPEP, DNPH1, DOC2A, DOCK1, DOCK11, DPCD, DPEP2, DPH1, DPH6, DPP7, DRC4, DSG2, DTD2, DUSP7, DVL2, DVL3, DYNC2LI1, E2F4, E2F8, ECI2, ECPAS, EDC4, EEF1D,
EEF1G, EEF2, EEF2K, EEF2KMT, EEFSEC, EFNA3, EFNB1, EGFL7, EGLN3, EGR1, EHD2, EHMT2, EIF2A, EIF2AK4, EIF2B5, EIF2D, EIF3B, EIF3D, EIF3L, EIF4A2, EIF4B, EIF4G1, ELFN2, ELOVL6, ELP6,
EMC2, ENKD1, ENOX1, ENTR1, EPC2, EPCAM, EPHA7, EPOP, EPS8, ERBB2, ERLIN1, ERO1A, ERRFI1, ETF1, ETV4, EVL, EWSR1, EXD2, EXOSC10, EXOSC2, EXOSC3, EXOSC6, EXOSC7, EYA3, F2R,
FAHD1, FAM117A, FAM120A, FAM161A, FAM162A, FAM168A, FAM171A1, FAM53B, FARP2, FARSB, FBF1, FBL, FBRSL1, FBXL16, FBXL20, FBXO17, FBXO25, FBXW9, FDFT1, FGFBP3, FHOD1, FKBP10, FKBP3, FKBP4, FKBP7,
FMNL2, FMNL3, FNDC10, FOS, FOXK1, FOXK2, FOXP1, FOXRED2, FRAT1, FRAT2, FRMD4A, FSD1, FTO, FUS, FXN, FXR1, FYCO1, GAA, GABPB2, GAL3ST1, GALNS, GALNT14, GALNT18, GART, GATAD2B,
GATD1, GATD3, GBE1, GCFC2, GCNT1, GCSH, GFOD2, GGA2, GID4, GIGYF1, GINS2, GIT1, GKN1, GLB1L2, GLG1, GLRX3, GLT8D1, GLUL, GMPS, GNG2, GNG4, GNL3, GOLIM4, GOLM1, GORASP1,
GPBP1L1, GPD1L, GPHN, GPSM1, GPT2, GRAMD4, GRIA1, GRID1, GRID2, GRSF1, GSE1, GSR, GSTA4, GTF2I, GTF3C2, GTF3C3, GTF3C4, GXYLT2, GYG2, GYS1, H1-0, H6PD, HADH, HAUS1, HAUS5,
HCFC1, HCN1, HDAC4, HDAC6, HDDC3, HDGFL2, HDHD5, HDLBP, HEBP2, HEG1, HIBCH, HIF1AN, HILPDA, HIRA, HIRIP3, HLTF, HMG20B, HMGB2, HNRNPA1, HNRNPA1L3, HNRNPA3, HNRNPD, HNRNPDL, HNRNPF, HNRNPH2,
HNRNPH3, HNRNPK, HNRNPU, HNRNPUL2, HOMER2, HOXA3, HOXB3, HOXB9, HPDL, HPS1, HPS3, HPS4, HS6ST1, HSD17B4, HSDL1, HSDL2, HSP90AB1, HSPA1A, HYOU1, IAH1, IARS1, IDH2, IFFO2, IFIT1, IFITM1,
IFT140, IFT38, IFT57, IFTAP, IGF2BP2, IGSF9, IL17D, ILF3, IMPACT, IMPDH2, INAFM2, INCENP, ING4, INPP4B, INPP5E, INPP5F, INSIG1, INSR, INTS11, INTS9, INVS, IQSEC1, IRX3, ISCA2, ISY1-RAB43,
ITPRID2, JADE3, JMJD8, KARS1, KAT5, KAT8, KATNB1, KAZN, KCNG1, KCNH8, KCNQ2, KCTD3, KDM1A, KDM3B, KDM4C, KHDRBS1, KHDRBS3, KHSRP, KIAA1549L, KIF15, KIF22, KIF9, KLF12, KLHDC2, KLHL24,
KLHL4, KRI1, KRT19, KYAT3, LAIR1, LAPTM4B, LARGE1, LARGE2, LARP1, LARS1, LARS2, LAS1L, LDB2, LDHA, LIAS, LIMCH1, LIN9, LIX1L, LMLN, LMNB1, LMNB2, LOC102724023, LOC102724560, LONP1, LONP2,
LONRF1, LPAR3, LPCAT2, LPCAT3, LPIN3, LRATD2, LRFN1, LRIG1, LRIG3, LRP5, LRRC3, LRRC45, LRRC56, LTBR, LYPD6B, LZTFL1, LZTS3, M1AP, MACROD1, MACROD2, MACROH2A2, MAGEF1, MAML1, MAML3, MAN1B1,
MANEA, MAOA, MAP2K5, MAP2K6, MAP3K21, MAP4, MAP7D2, MAPK3, MAPT, MARCHF8, MARCKS, MARK2, MAX, MAZ, MBTPS1, MBTPS2, MCCC1, MCM3, MCM4, MCM5, MCM6, MCM7, MCMBP, MCRIP1, MCU,
MDC1, MDFI, MECOM, MECR, MED12, MED15, MED22, MED25, MEGF8, MEGF9, MEIS1, MEN1, METAP1, METTL16, MEX3A, MFN1, MGAT5, MID1IP1, MIDEAS, MIMS2, MINK1, MIOS, MIPEP, MISO1, MLLT1,
MLLT6, MLXIP, MMP17, MMUT, MNT, MOB3A, MOGS, MON1B, MORC4, MPLKIP, MPV17, MPZL1, MRE11, MRPL1, MRPL16, MRPL3, MRPL38, MRPL54, MRPS16, MRPS22, MRRF, MSI2, MTA1, MTARC1, MTFP1,
MTHFD1, MTHFD1L, MTIF2, MTMR4, MTSS2, MTURN, MUSK, MXD3, MXI1, MXRA5, MYC, MYCBP2, MYH10, MYLK4, MYRF, N4BP1, NAA80, NACC1, NAE1, NAGA, NAGPA, NALF2, NANP, NAP1L4, NAT10,
NAT14, NCAM1, NCAPD2, NCBP2AS2, NCKIPSD, NCOA3, NCOR2, NCS1, NDRG1, NDST2, NDUFA10, NDUFA3, NDUFB5, NEIL2, NEK6, NF2, NFATC1, NFATC3, NFE2L1, NFIX, NIP7, NIPAL3, NIPSNAP1, NIPSNAP2, NLN,
NLRC5, NMD3, NME4, NMRAL1, NOB1, NOC4L, NOL4L, NOLC1, NOM1, NONO, NOP53, NOVA1, NPAS1, NPHP1, NPM3, NPRL3, NR2F2, NRP2, NSD2, NSMAF, NSMCE4A, NSMF, NT5DC1, NT5DC2, NTF3,
NUDCD2, NUDT11, NUDT13, NUDT16, NUDT21, NUDT3, NUMA1, NUMBL, NUP188, NUP210, NUP93, NUTF2, NXPH4, OAT, OBSL1, ODF2, OLFML2A, OMA1, OR1J1, OSBPL1A, OSGEP, OXR1, P4HA1, PABPC1, PABPN1,
PACS1, PACS2, PAFAH2, PAK4, PALD1, PALS2, PARD3B, PARG, PARK7, PARL, PARP16, PARP2, PARVB, PBXIP1, PCBD1, PCCB, PCDH7, PCDHB16, PCYOX1L, PDCD11, PDCD4, PDE1A, PDE3B, PDE4A, PDGFD,
PDK2, PDLIM1, PDLIM5, PDPK1, PELI3, PELP1, PER2, PER3, PES1, PEX11A, PFAS, PFKFB4, PFKL, PFKM, PFKP, PFN2, PGAM4, PGAP4, PGK1, PHAF1, PHB2, PHC1, PHF2, PHF7, PHF8,
PHKA1, PHKA2, PHKB, PIAS3, PIH1D1, PIK3R2, PITRM1, PKN1, PKN3, PKP2, PKP4, PLCB3, PLEKHA2, PLEKHA4, PLOD1, PLXNA1, PLXNB2, PLXND1, PM20D2, PMEPA1, PMPCA, PNKP, PNMA1, PNMA6A, PODXL2,
POLD2, POLR2H, POM121, POM121C, POSTN, PPA1, PPA2, PPAN-P2RY11, PPIL2, PPIL6, PPM1A, PPP1R9B, PPP2R2D, PPP2R3B, PPP3CB, PPP6C, PPP6R2, PPRC1, PRDX3, PRDX4, PRG2, PRKX, PRMT1, PRMT3, PRPF31,
PRPS2, PRR12, PRR14, PRRC2A, PRRC2B, PRSS2, PRUNE1, PRUNE2, PRXL2A, PSIP1, PSMA3, PSMD5, PSMD7, PSMG1, PSPH, PSTPIP2, PTCD3, PTCH1, PTEN, PTGES2, PTGFRN, PTGIS, PTGR2, PTGR3, PTMA,
PTPN13, PTPN18, PTPN4, PTPRA, PTPRK, PTPRU, PYGL, QARS1, QRICH1, QSOX2, R3HDM1, RAB14, RAB27A, RAB36, RABL2B, RABL6, RAD23A, RAD23B, RALGDS, RANBP3, RAP1GAP, RAPGEF1, RAPGEF5, RASA3, RAVER1,
RBBP7, RBFOX2, RBIS, RBL2, RBMX, RCC1, RCC2, RCN3, REPS2, RERE, RERG, REXO1, REXO2, RFX2, RGL2, RGPD1, RGS10, RGS4, RGS5, RHAG, RHBDF2, RHOBTB1, RING1, RINL, RIOX2,
RIPOR1, RIPOR3, RNASE12, RNF157, RNF214, RNF216, RNF44, RNPS1, RORA, RPAIN, RPGRIP1L, RPL11, RPL12, RPL15, RPL17-C18orf32, RPL22, RPL22L1, RPL23, RPL26, RPL27A, RPL3, RPL32, RPL35, RPL35A, RPL36,
RPL36A, RPL5, RPL7, RPL7A, RPL9, RPS15A, RPS20, RPS3, RPS3A, RPS6, RPTOR, RPUSD3, RRP1B, RRP9, RSAD1, RSL24D1, RSRC1, RTL6, RTL8A, RTN1, RUVBL1, RXRA, RXRB, RYK, SAFB,
SALL2, SAMD1, SAMD4B, SAP30, SART1, SCAF4, SCAP, SCARF2, SCD, SCG2, SCGB1D1, SCLY, SCMH1, SCN5A, SCN9A, SCRN2, SEC14L1, SEC22C, SEC23IP, SEC24C, SECISBP2, SELENON, SEMA3G, SEMA4G, SEMA6B,
SENP7, SEPTIN9, SERPINF1, SESTD1, SET, SETD1A, SETD3, SETD6, SETDB1, SETDB2, SF1, SF3A2, SF3B2, SF3B3, SFRP5, SFXN3, SFXN4, SH2B1, SH3BP2, SHC3, SHROOM3, SIAH1, SIRT3, SIX3, SKI,
SLC16A10, SLC18B1, SLC25A2, SLC25A23, SLC25A28, SLC25A6, SLC26A4, SLC28A3, SLC29A1, SLC2A10, SLC35E2B, SLC35H1, SLC49A4, SLC4A4, SLC6A6, SLC6A8, SLC7A1, SLC7A2, SLC9A3, SLC9B2, SLIT2, SMARCA2, SMARCA4, SMARCB1, SMARCC1,
SMARCC2, SMARCD2, SMARCD3, SMC3, SMG6, SMIM44, SNRNP70, SNX27, SNX4, SOAT1, SOBP, SORD, SOX12, SP2, SPA17, SPAG16, SPANXA2, SPARC, SPECC1L, SPICE1, SPNS1, SPTBN2, SPTLC2, SQLE, SREBF1,
SREBF2, SRF, SRRD, SRSF1, SRSF4, SRSF5, SRSF8, SSBP4, SSH3, SSRP1, SSTR1, SSU72, ST3GAL5, ST6GAL1, ST6GALNAC6, STK11, STK25, STK32C, STK33, STN1, STRBP, STX17, STX7, STYX, SUCLG2,
SUMF2, SUN1, SUPT16H, SUPV3L1, SVIL, SYNJ2BP, SYTL5, TAB1, TAC4, TAF4, TAF4B, TANC1, TANGO6, TARDBP, TARS2, TBC1D4, TBC1D5, TBL1X, TCAF1, TCAF2, TCF20, TCF25, TCF7L1, TCFL5, TCOF1,
TCTN2, TDRD3, TELO2, TENM2, TFAM, TFAP4, TFDP2, THAP4, THOC5, THOC7, THRA, TIAL1, TIAM1, TIMM44, TIMM9, TKT, TLE6, TLR3, TM9SF3, TM9SF4, TMA7, TMC6, TMED8, TMEM129, TMEM231,
TMEM248, TMEM254, TMEM44, TMEM52, TMEM94, TNFSF10, TNFSF4, TNRC6C, TOMM22, TOMM70, TOP1MT, TOP2B, TOX2, TP53, TPD52L1, TRAF7, TRAK1, TRAP1, TRAPPC6A, TRERF1, TRIM14, TRIM59, TRIM65, TRIR, TRMT11,
TRMT5, TRUB2, TSEN2, TSHZ1, TSHZ3, TSNARE1, TSPAN5, TSPYL4, TSR2, TTC5, TTC7B, TTC8, TTL, TTLL12, TTYH3, TUBGCP2, TUBGCP3, TUBGCP5, TWNK, TXNRD3, TYSND1, TYW1, U2AF1, UBA3, UBA5,
UBAP2, UBE2D4, UBE2O, UBE4B, UBP1, UBTF, UBXN6, UGT1A6, UHRF1, UIMC1, UNC93B1, UNG, URI1, UROS, USP13, USP20, USP32, USP42, USP48, USP5, USP54, USP7, UST, UTP18, UXT,
VAC14, VAMP2, VARS1, VAV2, VCL, VIPAS39, VIPR1, VMA21, VPS41, VPS4A, VTI1A, WASF2, WASHC2A, WASHC5, WDR12, WDR17, WDR35, WDR48, WDR5, WDR59, WDR76, WDSUB1, WDTC1, WIZ, WRNIP1,
WWOX, WWP2, XKR8, XPO7, XXYLT1, XYLB, XYLT2, YEATS2, YY1, ZBED4, ZBTB4, ZBTB46, ZC3H18, ZC3H4, ZC3H7B, ZC4H2, ZCCHC14, ZCCHC24, ZCCHC7, ZDHHC16, ZDHHC23, ZDHHC7, ZDHHC8, ZFP41, ZFP90,
ZFPM1, ZFYVE26, ZMIZ1, ZMIZ2, ZMYM3, ZNF260, ZNF33B, ZNF362, ZNF395, ZNF420, ZNF436, ZNF469, ZNF511, ZNF512B, ZNF580, ZNF618, ZNF639, ZNF792, ZNF827, ZNF90, ZNG1A, ZNRF3, ZSCAN2, ZWINT

Down-regulated or lower (1485):
A2M, AADAC, ABCA10, ABCA13, ABCA4, ABCA6, ABCB1, ABCB11, ABCD3, ABCF2, ABCG1, ABL2, ABLIM3, ABRACL, ACO1, ACP3, ACSL4, ACSL5, ACSS1, ACTBL2, ACTR3, ACVR1, ADAM19, ADAMTS15, ADAMTS6,
ADAMTS9, ADARB1, ADGRF4, ADGRG1, ADGRL2, ADI1, ADM, ADPRH, ADRA1D, ADRB2, ADTRP, AFAP1L2, AGAP2, AGFG2, AGR2, AGTPBP1, AIRIM, AJUBA, AK6, AKAP6, AKIRIN1, AKR1B1, AKR1C1, ALAS1, ALDH1A1,
ALDH1A2, ALDH2, ALDH9A1, ALLC, ALOXE3, AMIGO2, AMOTL2, AMPD3, ANGPTL4, ANKDD1A, ANKLE2, ANKRD1, ANKRD13A, ANKRD20A1, ANKRD33B, ANKRD55, ANO1, ANO10, ANPEP, ANTXR2, ANXA2, ANXA3, ANXA5, AOC2, AOX1,
AP1S3, APAF1, APBB2, APLP2, APOB, AQP2, AQP3, ARAP3, ARC, AREG, ARFGAP3, ARHGAP24, ARHGAP29, ARHGAP31, ARHGAP36, ARHGEF2, ARHGEF28, ARHGEF7, ARID3B, ARID5B, ARL4A, ARL4C, ARL4D, ARL6IP1, ARL8A,
ARMCX2, ARPC1A, ARPC1B, ARPC5, ARRDC4, ASB2, ASB9, ASIC2, ASNS, ATF3, ATF5, ATG101, ATG16L1, ATL1, ATOSB, ATP1A4, ATP1B1, ATP2A2, ATP2A3, ATP2B1, ATP2B4, ATP6AP2, ATP6V0A2, ATP6V0B, ATP6V0D2,
ATP6V0E1, ATP6V1B2, ATP8A1, ATP8B4, ATPSCKMT, AZGP1, B2M, B3GNT2, B3GNT5, BAMBI, BAZ2B, BCAR3, BCL10, BCL11B, BCL2L1, BCL2L10, BCO2, BCOR, BCORL1, BDKRB1, BDKRB2, BDNF, BET1, BGN, BICD1,
BICDL1, BIRC2, BIRC3, BLTP3B, BLZF1, BMAL1, BMAL2, BMP10, BMP2, BNC1, BNC2, BPIFB4, BPNT1, BRIP1, BTBD10, BTG1, BTN2A1, BZW1, C10orf90, C11orf96, C12orf75, C19orf33, C19orf38, C1orf52, C1orf94,
C1QTNF1, C1R, C1S, C2orf78, C3, C4BPB, C5orf46, C6orf89, CABP4, CACNA1H, CALHM5, CALM2, CALU, CAMK1G, CAMK2N1, CAP1, CAPN5, CARD14, CARD16, CASD1, CASP1, CAV1, CAVIN1, CAVIN3, CCDC71L,
CCDC93, CCL2, CCL20, CCL26, CCL3, CCN2, CCN3, CCN4, CCND1, CCND3, CCNJL, CCNT1, CCNYL1, CCPG1, CCR7, CD1D, CD274, CD33, CD38, CD55, CD58, CD59, CD63, CD68, CD69,
CD82, CD9, CDA, CDC25A, CDC42EP3, CDC50A, CDCA8, CDCP1, CDH11, CDH19, CDH6, CDK14, CDK2AP1, CDKL3, CDKL5, CDPF1, CEACAM1, CEBPE, CEBPG, CEMIP, CENPL, CENPO, CENPQ, CFB, CFH,
CH25H, CHI3L1, CHI3L2, CHIC2, CHORDC1, CHPF2, CHRNA9, CHST11, CIMAP2, CITED2, CKAP2L, CKAP4, CKB, CKMT1A, CLCF1, CLCN5, CLDN1, CLDN12, CLDN4, CLIP1, CLIP2, CLK3, CLMP, CLSPN, CLSTN1,
CLU, CMAS, CMKLR1, CMKLR2, CNKSR3, CNN2, CNN3, COA7, COL1A1, COL22A1, COL5A2, COL5A3, COLEC10, COMMD3, COMMD3-BMI1, COPA, COPB1, COQ10B, CORO1C, CORO2A, CORO2B, CPA2, CPA4, CPE, CPEB2,
CPEB4, CPM, CPNE8, CPT1A, CRCP, CREB3L1, CREB3L4, CREG1, CRISPLD2, CROT, CRY1, CRYBG1, CSAG1, CSF1, CSF2, CSF3, CSGALNACT1, CSGALNACT2, CSPG4, CSRNP1, CSRNP2, CSRP1, CST1, CST2, CST4,
CTNNA1, CTSC, CTSL, CTSO, CTSS, CTTNBP2NL, CUX2, CXCL1, CXCL12, CXCL2, CXCL3, CXCL5, CXCL6, CXCL8, CXCR3, CXCR4, CYB5R2, CYLD, CYP11A1, CYP19A1, CYP1A1, CYP1B1, CYP26B1, CYP2S1, DAB2,
DCTN5, DDIAS, DDIT3, DDRGK1, DDX23, DDX39A, DDX53, DENND5B, DES, DGAT2, DGKB, DHRS2, DHRS9, DHX34, DIAPH3, DIO2, DISP1, DKK1, DLC1, DLGAP3, DLX3, DNAH3, DNAJB4, DNAJB9, DNAJC1,
DNER, DNTTIP2, DOCK10, DOCK2, DPP4, DPYD, DR1, DRAM1, DRAXIN, DRD2, DRGX, DSPP, DSTN, DTL, DUSP10, DUSP12, DUSP4, DUSP6, DYRK2, DYRK3, E2F7, EAF1, ECM1, EDARADD, EDIL3,
EEIG2, EFNB2, EFR3B, EGF, EGFL6, EGFL7, EGFLAM, EGR3, EHD1, EHF, EIF5A2, ELAPOR1, ELF3, ELL2, EMC7, EMILIN2, EML6, ENC1, ENDOD1, ENPP1, ENTPD3, EPAS1, EPB41L4B, EPHA2, EPHA4,
EPHB3, EPS8L2, EREG, ERV3-1, ERVK3-1, ESRP2, ETS1, ETS2, ETV3, EVA1A, EXOC6B, EXOC8, EYA2, EZR, F11R, F13A1, F2RL1, F2RL2, F3, FABP4, FAM107B, FAM114A1, FAM167A, FAM174A, FAM174B,
FAM241B, FAM50A, FAM53C, FAM90A24, FAM91A1, FASN, FBLIM1, FBN1, FBXL13, FBXL17, FBXO28, FBXO32, FCGBP, FEM1C, FES, FGD4, FGF5, FGF7, FGFR1OP2, FGR, FHDC1, FHL2, FLNA, FLNB, FLRT2,
FLRT3, FMNL1, FMNL3, FNDC4, FOSL2, FOXA2, FOXF1, FOXL1, FOXO1, FPR1, FRG2B, FRG2C, FRMD3, FRMD4B, FRMD5, FRMD6, FRS2, FRZB, FSCN1, FST, FSTL1, FSTL3, FTH1, FZD1, FZD8,
G0S2, GAB2, GABARAPL1, GABRA2, GADD45A, GADD45B, GAGE12J, GALNT12, GALNT3, GALNT5, GAREM1, GBA1, GBP1, GBP2, GBP4, GBP5, GCC1, GCH1, GCLM, GCNA, GCNT2, GDF11, GDF15, GFPT1, GFPT2,
GGCX, GIPC2, GKN1, GKN2, GLI3, GLIPR1, GLMN, GLP2R, GMNN, GNAI1, GNAT1, GNG11, GNS, GORAB, GPAM, GPCPD1, GPNMB, GPR132, GPR137B, GPR161, GPR173, GPR176, GPR37, GPRC5B, GPRC5C,
GRAMD1B, GRB14, GREB1L, GREM1, GRIN2D, GRIP2, GSDMC, GSKIP, GSTM3, GUCY1A2, GYG1, GZF1, H1-2, H2AC19, H2AC6, H2BC11, H2BC12, H2BC21, H2BC4, H2BC5, H3-3B, H3-7, H4C15, HAO1, HAPLN1,
HAS2, HAS3, HBEGF, HCFC2, HDAC1, HDAC9, HEXB, HEXIM1, HIP1, HIVEP3, HJURP, HLA-B, HLA-DRB1, HLA-DRB5, HLA-E, HMGA2, HMGXB3, HMOX1, HNF1A, HNMT, HOMER3, HPGD, HS6ST3, HSBP1L1, HSD11B1,
HSF2BP, HSPA2, HSPB8, HYI, ICAM1, ICAM2, IDH3A, IDO1, IER3, IER5, IFI27L2, IFI30, IFRD1, IGF2, IGFBP1, IGFBP5, IGFBP6, IGSF3, IKBIP, IL11, IL13RA2, IL18, IL18RAP, IL1A, IL1B,
IL1R1, IL20RA, IL24, IL31RA, IL32, IL33, IL33R, IL6, IL6ST, IL7R, INHBA, INPP1, INSYN2B, INTS7, IPO13, IQCJ-SCHIP1, IQGAP3, IRAK2, IRAK3, IRF1, IRF7, ISM1, ITGA1, ITGA5, ITGA7,
ITGAV, ITGAX, ITGB1, ITGB3, ITPR2, JAG1, JAK1, JAK2, JUN, JUP, KANSL2, KBTBD2, KCMF1, KCNA10, KCNA2, KCNC4, KCNK1, KCNK6, KCNMA1, KCNN3, KCNQ3, KCNS3, KCTD14, KCTD5, KDM4A,
KDM7A, KDR, KIAA1755, KIF23, KIF26B, KIF2C, KIF3C, KIF4A, KIF5A, KLF10, KLF13, KLF4, KLF5, KLF7, KLHL14, KLHL2, KLHL42, KPNA2, KRT14, KRT17, KRT27, KRT4, KRT6A, KRT7, KRT78,
KRT79, KRT80, KRT81, KRTAP2-3, KRTAP3-2, KSR1, KTI12, KYNU, LACTB, LAMA4, LAMB3, LAMC2, LAPTM4A, LAPTM5, LARP4, LARP6, LATS2, LDLR, LEPROT, LETM2, LGALS1, LGALS8, LGMN, LGR4, LHFPL2,
LIF, LIMA1, LMCD1, LMNA, LMNTD1, LMO2, LMO7, LONRF3, LOXL2, LPAR1, LPIN2, LPXN, LRIF1, LRIG3, LRRC15, LRRC32, LRRC8C, LRRC8D, LRRC8E, LRRTM4, LTBP1, LTBP3, LUM, LUZP1, LXN,
LY75-CD302, LYST, LYVE1, LZTS1, MAFB, MAFF, MAGEA1, MAGEA11, MAGEA12, MAGEA3, MAGEA6, MAGEC2, MAL2, MAP1B, MAP2K1, MAP3K8, MAP3K9, MAP7, MAPK13, MAPKAPK2, MAPRE1, MAPRE3, MARCHF3, MARCHF4, MARS1,
MATN3, MBD3L2, MBNL3, MCEMP1, MCL1, MCM8, MCTP1, MDK, MED10, MED21, MED8, MEIOC, MEPCE, METRNL, MFAP4, MFGE8, MFSD2A, MGAM, MGAM2, MGAT4A, MGLL, MICA, MICAL2, MINDY4, MIS12,
MISP, MLC1, MMP1, MMP10, MMP3, MMP8, MMP9, MOCS1, MOSPD1, MPZ, MSH4, MSN, MSRB3, MSX2, MTF2, MTG2, MTPN, MTSS1, MUC12, MUC13, MVP, MXD1, MYBL1, MYCL, MYEOV,
MYL12A, MYL4, MYL6, MYO10, MYO1D, MYO1E, MYO1F, MYO6, MYT1, MYZAP, N4BP3, NABP1, NAGK, NALCN, NANOS1, NAT8, NAV2, NAV3, NBDY, NCEH1, NCF2, NCOA3, NCR3LG1, NDP, NDUFA2,
NDUFAF5, NECTIN2, NEDD4, NEDD4L, NEMP2, NES, NEU4, NEURL3, NEXN, NFKB2, NFKBIE, NFKBIZ, NGEF, NGF, NID1, NKX3-1, NMNAT2, NOCT, NOX5, NPC1, NPLOC4, NR5A2, NRGN, NRIP3, NRP1,
NSF, NT5E, NTS, NUAK1, NUAK2, NUDT19, NUMB, NUPR1, NWD1, NWD2, OAS1, OAS2, OAS3, OASL, OGDH, OGFRL1, OLR1, OPTN, ORM1, OSBPL10, OSBPL3, OSTM1, OTOF, OTUD1, OTULINL,
OVCH1, OVGP1, OVOL1, OXCT1, P2RX3, P3H3, P4HA2, PAEP, PALLD, PAMR1, PANK2, PANX1, PAPPA, PAPSS2, PAQR5, PARP12, PAX8, PCDH1, PCDHA4, PCSK1, PCSK9, PDCD1LG2, PDE2A, PDE4B, PDE4DIP,
PDE7B, PDGFB, PDGFRA, PDK4, PDPK1, PDRG1, PECAM1, PEG10, PELO, PGM2L1, PGM3, PGPEP1, PHACTR2, PHETA1, PHEX, PHLDA3, PHLDB2, PI3, PID1, PIK3CG, PIK3R3, PINK1, PIP4K2C, PITPNC1, PJA1,
PKD1L3, PKIB, PLA2G4C, PLAC8, PLAT, PLAU, PLAUR, PLB1, PLCB1, PLCL2, PLCXD1, PLCXD2, PLCXD3, PLCZ1, PLEKHA6, PLEKHB2, PLEKHF2, PLEKHG7, PLEKHH2, PLEKHM1, PLEKHO2, PLIN2, PLK2, PLK3, PLPP3,
PLPP6, PLPPR2, PLS3, PMAIP1, PMEPA1, PNKD, PNLDC1, PNMA2, PNPLA8, PODXL, POLR3A, POLR3F, POMP, PON2, POPDC3, PORCN, PPARGC1A, PPIC, PPP1R15A, PPP1R15B, PPP1R9A, PPP2CA, PPP2CB, PPP2R2B, PPP2R2C,
PPP3CA, PPP4R1, PPTC7, PRDM1, PRDM11, PRDM8, PRELID3A, PREX1, PRICKLE2, PRKAB1, PRKAG2, PRKCH, PRKCSH, PRND, PRNP, PROCR, PRSS22, PRSS23, PRSS56, PSD4, PSG6, PSMC3IP, PTGER2, PTGES, PTGFR,
PTGS1, PTGS2, PTHLH, PTK2B, PTPN1, PTPN20, PTPN22, PTPRH, PTPRM, PTX3, PVR, PXDC1, PXDN, PXMP2, PYGB, QSOX1, RAB11A, RAB1A, RAB31, RAB32, RAB3B, RAB5IF, RAB6B, RAB8B, RABIF,
RACGAP1, RAET1E, RAI14, RALB, RAP1B, RARRES1, RASGEF1B, RASGRP3, RASSF1, RASSF3, RASSF8, RBM24, RBMS2, RBP4, RBPMS, RBPMS2, RCAN1, RELB, RELN, RETREG1, REXO2, RFPL4AL1, RGS1, RGS17, RGS2,
RHBDF1, RHCG, RHOB, RHOBTB2, RHOC, RHOD, RHOF, RHOH, RHOU, RHPN2, RIC8B, RIN2, RIOK3, RIPK2, RIPK4, RMC1, RNASE7, RND1, RND3, RNF19A, RNF19B, RNF24, RNF34, RNF6, ROBO4,
RORB, ROS1, RPS6KA2, RRAD, RRM2, RSRC2, RTCA, RTL9, RTN4, RXYLT1, S100A2, S100A3, S100A4, S100A6, S100A9, S100P, S1PR3, SAA2, SACK1F, SACK1G, SAMD9, SAMD9L, SAMSN1, SARS1, SASH3,
SBSN, SCAMP5, SCG5, SCN1B, SCO2, SCYL2, SDC1, SDC2, SDC4, SDCBP, SDE2, SEC22B, SEC23B, SEC24A, SEC24D, SECISBP2L, SEL1L3, SELE, SELENBP1, SELENOF, SEMA3C, SEMA7A, SEPHS2, SERINC1, SERINC2,
SERPINA1, SERPINA3, SERPINB5, SERPINB8, SERPIND1, SERPINE1, SERPINE2, SERTAD1, SERTAD2, SERTAD4, SESN2, SETBP1, SGCD, SGCE, SGK1, SH2B3, SH2D4A, SH3RF1, SH3RF3, SH3TC2, SHC4, SHISA4, SHROOM2, SIPA1L2, SIRPG,
SLAMF7, SLC11A2, SLC14A1, SLC15A3, SLC16A2, SLC16A6, SLC1A4, SLC1A7, SLC20A1, SLC22A1, SLC22A4, SLC25A13, SLC25A24, SLC25A29, SLC26A11, SLC30A1, SLC35B1, SLC35D1, SLC37A2, SLC37A3, SLC38A1, SLC38A12, SLC38A2, SLC38A9, SLC39A8,
SLC40A1, SLC41A1, SLC41A2, SLC43A2, SLC43A3, SLC44A3, SLC45A4, SLC6A9, SLC7A7, SLC7A8, SLC8A1, SLC9C1, SLFN12, SLFN5, SLPI, SMAGP, SMG5, SMIM14, SMIM29, SMIM32, SMOX, SMURF1, SNAI2, SNAP23, SNAP25,
SNIP1, SNPH, SNTB1, SOCS2, SOCS5, SOCS6, SOD2, SOD3, SORT1, SOWAHC, SOX13, SOX4, SOX8, SPAG1, SPATA31E1, SPECC1, SPHK1, SPINK4, SPINT1, SPINT2, SPOCD1, SPON2, SPPL2A, SPRED3, SPRING1,
SPRY4, SPSB1, SPTBN1, SQOR, SQSTM1, SRD5A1, SRGAP1, SRGN, SRPX2, SSUH2, SSX1, ST14, ST3GAL1, ST3GAL6, STARD13, STAT5A, STC1, STEAP1, STIL, STING1, STK10, STK17B, STK39, STON2, STRA6,
STRIP2, STX11, STX3, STXBP1, STXBP3, SUCO, SULF2, SULT1C4, SUN3, SUSD4, SUSD5, SUSD6, SV2A, SYN1, SYNM, SYNPO, SYT12, SYT7, SYTL2, TAC1, TACC1, TAF13, TANK, TBC1D2, TBC1D20,
TBC1D8, TBX15, TBX3, TBXAS1, TCF7L1, TCHP, TCN1, TDRD15, TDRD9, TECTB, TENT5A, TES, TFEC, TFF1, TFF2, TFF3, TG, TGFA, TGFB2, TGM2, THBD, THBS1, THRB, THSD4, TIE1,
TIMM17A, TIMP1, TIMP3, TIMP4, TLCD4, TLN1, TLR4, TM4SF1, TM4SF19, TM4SF5, TMBIM6, TMCC3, TMED7-TICAM2, TMEM14A, TMEM154, TMEM156, TMEM167A, TMEM167B, TMEM233, TMEM263, TMEM38A, TMEM45A, TMEM59, TMEM92, TMEM98,
TMSB4X, TMTC1, TMTC2, TMX4, TNFAIP3, TNFAIP6, TNFRSF10D, TNFRSF11B, TNFRSF12A, TNFRSF9, TNFSF15, TNIP1, TNIP3, TNNC1, TNNT2, TNS1, TNS4, TNXB, TP53I13, TPM1, TPM3, TPM4, TPRG1L, TPST1, TRABD2B,
TRAF1, TRAFD1, TRIB1, TRIM16, TRIM31, TRIM38, TRIM43, TRIM63, TRIM71, TSC22D1, TSPAN13, TSPAN18, TSPAN31, TSPYL2, TTC28, TTF2, TUBB2A, TUBB3, TUBB6, TUFT1, TWSG1, TXK, TXNIP, UAP1, UBASH3B,
UBC, UBD, UBE2B, UBR1, UBXN10, UCP2, UGDH, ULBP2, UNC13A, UNC5D, UPP1, USF1, USH1C, USP11, VAMP5, VAMP8, VASN, VCAM1, VDAC2, VDR, VEGFA, VMP1, VNN2, VWA5A, WDR47,
WFS1, WIPF1, WIPI1, WLS, WNT9A, WSB2, XDH, XIRP1, XIRP2, YARS1, YIPF5, YOD1, YRDC, ZBTB38, ZC3H12A, ZC3H12C, ZEB2, ZFAND2A, ZFAND3, ZFAND5, ZFP3, ZFP69B, ZFPM1, ZFYVE28, ZG16B,
ZKSCAN5, ZMYND8, ZNF10, ZNF175, ZNF185, ZNF28, ZNF281, ZNF3, ZNF320, ZNF347, ZNF365, ZNF394, ZNF410, ZNF441, ZNF473, ZNF525, ZNF530, ZNF550, ZNF557, ZNF562, ZNF600, ZNF622, ZNF625, ZNF655, ZNF662,
ZNF697, ZNF701, ZNF761, ZNF888, ZNF93, ZNFX1, ZSWIM3, ZSWIM4, ZSWIM6, ZWILCH
